LJP006 HME1 3H-alvocidib-1.11
Homo sapiens, Enrichr library LINCS L1000 Chem Pert

Set type: genes differentially expressed after treatment with a drug or compound
Resource: https://clue.io/

Up-regulated or higher (56):
ADGRF5, AGR2, AKR1C2, ASAH1, ASNS, C3, CCL19, CFB, CFH, COL3A1, COMP, CP, CPVL, CSRP2, CYB5R3, DKK3, DST, EIF5A, EVL, FBLN1, FKBP1B, GSTA4, GUSBP3, HAMP, HLA-DQA1,
HLA-DQB1, IFITM1, MAGEA3, MAGEA6, MAP1B, MFAP4, MXRA5, NMU, NUPR1, PCOLCE, PLAGL1, PLVAP, PTGIS, QPRT, RARRES2, RCAN2, ROBO1, SCNN1A, SERPINF1, SERPING1, TCF4, TGM2, THY1, TIMP3, TMEM45A,
TMEM47, TNFSF10, TPGS2, TSPAN13, VASH1, WASF1

Down-regulated or lower (166):
ABCA8, ABL1, ADO, AHNAK, ANXA1, AREG, ARID5B, ATF3, AVPI1, BMP2, BTG1, BTG2, CBLB, CCN1, CCN2, CCNF, CD24, CD55, CDC25A, CDCA4, CDKN1B, CDKN2AIP, CEBPB, CEBPD, CKS2,
CRABP1, CSGALNACT1, CSRP1, CXCL1, CXCL2, CXCL3, CXCL8, DDIT4, DNAJB1, DUSP1, DUSP2, DUSP4, DUSP5, DUSP6, DYRK3, EGR2, EGR3, EIF5, ELF1, ELL2, ENC1, EREG, ETS2, FASTKD5, FEM1C,
FKBP5, FOSL1, FOSL2, FOXO1, FZD7, GADD45A, GADD45B, GEM, GLIPR1, GPRC5A, GSPT2, HAS2, HBEGF, HES1, HMOX1, HOXA5, IER2, IER3, IER5, IRS2, ISG20, JMJD6, JUN, JUNB, JUND,
KCNE4, KDM3A, KLF10, KLF2, KLF6, KLHL21, KRT14, LDLR, LIF, LMNA, MAFB, MAFF, MARCKS, MAT2A, MCL1, MED17, MIR22HG, MYC, NFIL3, NFKBIA, NR4A2, NR4A3, NRBF2, NRIP1, NTRK2,
PDE4B, PDGFA, PHLDA1, PHLDA2, PLAU, PNMA1, PPBP, PPIF, PRKCA, PTGER4, PTX3, RAP2B, RAPGEF2, RBM15, RELB, RGS2, RHOB, RRAS2, RRS1, S100A12, S100A6, SCGB1D2, SCGB2A2, SDC4, SERPINB2,
SERPINB9, SERTAD2, SESN1, SGK1, SIK1, SLC30A1, SLC38A2, SLC5A3, SLC7A1, SMAD3, SMOX, SOBP, SOD2, SOX9, SPHK1, SPOCK1, SPRY2, SRGN, SYNJ2, TBX3, TENT5A, TGFBR3, TGIF1, THBS1, TIPARP,
TM4SF1, TNFAIP3, TOB2, TSC22D2, TUBB2A, UPP1, VCL, VEGFA, VEZF1, WEE1, XIST, YTHDF1, ZBTB16, ZFP36, ZFP36L2, ZMIZ1
